# CPC006 HT29 6H-narciclasine-10.0

Organism: Homo sapiens
Source: Enrichr library LINCS L1000 Chem Pert
Set type: genes differentially expressed after treatment with a drug or compound
Resource: https://clue.io/

Up-regulated or higher (334):
IVNS1ABP, HNRNPA3, ZNF586, SYK, ALDH1L1, BTN2A2, CDC45, ACTL8, BTD, GARRE1, ITGB3BP, ADH5, NRG1, GLRX3, ARG2, INKA2, JPT2, BCL7C, DSTN, GGA2, NABP1, NOS3, CALM3, MPC2, CCHCR1,
TRIM13, ADAMTS7, RBM26, GZMA, AKAP8L, CETN1, GYPA, ART1, HIRA, CDK11A, C1QA, CRISP1, ADRA2B, CPD, CALU, FOXC2, OR10H2, RTCB, HAX1, COL1A1, FGF6, DDX54, KCNK1, GALNS, GABRB3,
PPIL2, MATR3, ITPR1, SPAG7, CPS1-IT1, GGCX, C11orf71, GIN1, CPS1, ATP11A, DSN1, PPP2R5D, PSMA2, NSMAF, RASSF8, ANKRD10, ADGRL4, PTPRF, CARMIL1, GLP2R, JUN, MFF, BIN1, CCR9, B9D2,
DUSP10, OXSR1, CAPZA2, CTRL, POLR1C, ELAC2, FSCN1, ATP6V1C1, AK2, SPACA9, SLC37A4, ACKR4, PHGDH, TAF1D, GRIN2A, HLA-C, C6orf62, CRYGA, LILRA6, ARHGAP35, ADCYAP1, CREB3L1, OGFRL1, CSNK2A1, SZRD1,
BIRC5, CA4, LINC00597, RER1, CACNA1D, FBP1, HBB, TP53BP1, GCLC, XPO7, DKK3, ETV2, TMEM106C, ATP1B2, GCAT, SOWAHC, SPR, HSPG2, FAM149B1, GPR107, ACAN, TCERG1, FDFT1, ARHGAP33, PKP3,
C1QB, RAC2, DSG2, RASL12, GINS2, NFIB, C2orf42, CSTF2T, TCP10L3, GCFC2, LSM14A, ATP2A3, RHOV, RBM10, ATPAF2, GSC2, CENPF, CCDC59, RAB3GAP2, CFH, BRS3, HDAC6, ATP2C1, ABRAXAS2, VWA7,
FZD3, NALF1, DUSP5, COBL, ATP1A1, ANGPTL2, PPP6C, ACTN1, CXCR3, CA14, PWP1, HNF1A, DPYSL3, UBE2C, PAN2, LAP3, BCLAF1, ARHGEF2, CDKN1C, CACNA1B, RASA1, ANXA4, ARHGEF3, CEP104, ITGB1,
GLUD1, KDM4A, H2BC4, FLOT1, UTP14A, CAPN10, ARHGAP28, GULP1, DNAAF2, CYLD, CACNG5, PHKB, CACNG4, HCFC2, DICER1, SORBS3, PLCE1, FBL, KLHL21, NPHP4, AASS, SLC35A1, CEACAM1, HYMAI, ALAD,
MPIG6B, HOXA1, DCLRE1C, EPHA3, F7, EDEM3, INTS3, TAF4, NPM1, HOXD1, BAG4, OGFOD3, PNMA2, HIGD1B, EMC7, C1orf116, DYRK2, DCTD, CCL25, CCND2, FUT3, ANKRD6, GOLGA2, AIRIM, TBC1D1,
TWF2, CDADC1, CDC40, FGF5, FZD8, NOX4, ATAD3A, BAP1, BATF, PRKAG2, REG1CP, CYP46A1, CHI3L1, HIGD2A, MAP3K7, GPC1, SSBP2, CKAP4, DGCR11, SH3BP5, ITGA4, PCM1, CEP85, ARID5B, AOC1,
HSPB1, SUB1, THEMIS2, CRAT, CHD8, BAIAP2, HEMK1, ECH1, FAM174C, EGFR, EHD2, RAD50, CTBP1, ADRA2A, COPZ2, KIF5C, HNF4G, ASIC2, RPL28, DAG1, TAF7L, NOP14, C3orf52, CRYGB, EIF4EBP2,
PNP, HLF, DHRS12, FOXF1, FRY, EN1, HSP90B1, CXCR4, PPP3CC, DPM2, HIC2, LMCD1, ANKRA2, ATG9A, CRKL, CNIH3, HK1, G3BP1, TSKU, ICOS, ALDH7A1, AMDHD2, PCGF2, EVI5, APOE,
CRH, STUM, CLDN7, APOO, ATP2B2, LEPR, DBH, EI24, EIF1AX, CD6, HFE, GP5, AQP1, ELF5, ATP2B1, TLCD3A, PRCP, HOMER2, PRR7, DYSF, CREM, EPHA7, CREB1, AP2S1, ABCA5,
MRPL11, PACSIN3, EPS8L1, TKFC, GUCA1B, GUCA1A, SMC1A, TAF1A, UBQLN2

Down-regulated or lower (158):
AAGAB, ACAA1, ACOT7, ACTL7A, ACTN1, ACTR5, ADAMTS2, ADCY9, ADRA1A, ADSS2, AGGF1, AJAP1, AKAP13, AKR1C1, ALDH9A1, ALDOA, ALDOB, ALK, AMH, ANKRD12, ANKRD2, ANKRD46, ANXA2P3, AP3S2, ARL1,
ASGR1, ASPN, ATF7IP, ATP9A, ATRN, AUH, BMAL1, CALHM2, CALR, CAMK2B, CARD10, CASK, CASKIN2, CASP3, CASP7, CD209, CDC14A, CDC42EP2, CETN3, CETP, CHD3, CHKA, CHRNG, CHST3, CLDN11,
CLEC1B, CLEC2B, CNTNAP1, COPB2, CPA4, CRISP3, CRK, CROCC, CRY2, CRYBB1, CRYZ, CTSD, CYP1A1, CYP2C9, CYP7B1, DBR1, DIAPH1, DICER1, DKC1, DMAC2L, DMD, DNAJC7, DNM2, DOCK6, DPF2,
DSP, EGFR, EIF1, ELK4, EPO, EPS8L2, FAM222B, FBXO11, FEV, FHL1, FKBP1A, FOXM1, FUT6, GABRP, GATA3, GBX1, GNA12, GNG11, GNL3L, GPAA1, GRID2, GRK2, GTF2IRD1, GTF3A, H2BC8,
HAND2, HAP1, HBQ1, HBS1L, HILPDA, HIP1, HNRNPDL, HNRNPL, HOXD10, HOXD11, IGF2R, IGSF3, IL6, ING1, JMJD6, KAZN, KCND3, KIF14, LOC1720, METTL4, MSH6, MVB12B, NALF2, NGRN, NOC2L,
NRAS, OGT, PLEKHM1, PMPCA, PRB1, PRKACA, PSMD10, PTK2, PTPRK, RARB, RBM48, RETREG2, RFX5, RPAP1, RPL39L, RRP8, SBSPON, SESN1, SGF29, SHLD2, SINHCAF, SMNDC1, ST3GAL6, STAT5B, TALDO1,
TOX4, TSPAN3, USP14, VCAN, VPS37A, XPNPEP3, ZSCAN18, ZSCAN2
